Organism: Homo sapiens
Source: Harmonizome dataset Tahoe Therapeutics Tahoe 100M Perturbation Atlas
Set type: drug perturbation
Association: gene-drug perturbation associations by differential expression of gene following drug perturbation
Measurement: gene expression by RNA-seq

Increased expression (100):
GAPDH, TAF1D, TOP2A, PABPC1, TPX2, GOLGA4, NAP1L1, ANKRD28, ZNF292, EIF2S2, YBX3, PNISR, WAC, CHD1, CKAP5, SETD5, DIAPH3, ANLN, PPP6R3, CENPF, SLC2A3, NUP58, KIAA1958, SMC4, HELZ,
NAMPT, TXNRD1, RSRC2, SPAG9, ECT2, COG5, FXR1, PTMA, EEF2, BIRC3, CBFA2T2, SGO2, CKAP2, RBM39, HMMR, BHLHE40, NKTR, NUCKS1, SREK1, BRD8, KIF5B, ATF7IP, RPL23, KDM2A, MIS18BP1,
HNRNPU, LCORL, POLR2A, NPM1, ITCH, TNPO1, TMEM263, ARRDC3, PHF20, BRD4, P4HA1, SET, NCOR1, OGA, HILPDA, NCEH1, PDE4D, GAS2L3, BDP1, RLF, EPRS1, YBX1, MBNL1, RDX, HNRNPH1,
BRWD1, EIF4G2, ARL6IP1, KLHL24, NCKAP1, YTHDF3, RPS3, CEP290, RBM27, HSP90AB1, SQSTM1, NCAPD2, YAP1, RAB3GAP1, CALU, TMEM41B, RPL35, HNRNPA1, RARS1, PIKFYVE, TTK, TRPC4AP, UBR5, IARS1, PIK3C2A

Decreased expression (100):
- HMGA2 (high mobility group AT-hook 2)
- FNDC3B (fibronectin type III domain containing 3B)
- TMSB10 (thymosin beta 10)
- PLOD2 (procollagen-lysine,2-oxoglutarate 5-dioxygenase 2)
- KCNMA1 (potassium calcium-activated channel subfamily M alpha 1)
- FLNB (filamin B)
- LDHA (lactate dehydrogenase A)
- FMNL2 (formin like 2)
- PITPNC1 (phosphatidylinositol transfer protein cytoplasmic 1)
- ZC3HAV1 (zinc finger CCCH-type containing, antiviral 1)
- ITGA2 (integrin subunit alpha 2)
- ZSWIM6 (zinc finger SWIM-type containing 6)
- DST (dystonin)
- SERPINE2 (serpin family E member 2)
- TANC2 (tetratricopeptide repeat, ankyrin repeat and coiled-coil containing 2)
- PRSS23 (serine protease 23)
- AGAP1 (ArfGAP with GTPase domain, ankyrin repeat and PH domain 1)
- MACF1 (microtubule actin crosslinking factor 1)
- SLC38A2 (solute carrier family 38 member 2)
- NT5E (5'-nucleotidase ecto)
- RIGI (RNA sensor RIG-I)
- ERC2 (ELKS/RAB6-interacting/CAST family member 2)
- PTK2 (protein tyrosine kinase 2)
- ATXN1 (ataxin 1)
- AKAP13 (A-kinase anchoring protein 13)
- PRR16 (proline rich 16)
- PALM2AKAP2 (PALM2 and AKAP2 fusion)
- MTHFD1L (methylenetetrahydrofolate dehydrogenase (NADP+ dependent) 1 like)
- CD55 (CD55 molecule (Cromer blood group))
- DNER (delta/notch like EGF repeat containing)
- IMMP2L (inner mitochondrial membrane peptidase subunit 2)
- PODXL (podocalyxin like)
- ZBTB20 (zinc finger and BTB domain containing 20)
- PRKCA (protein kinase C alpha)
- NDRG1 (N-myc downstream regulated 1)
- CD44 (CD44 molecule (IN blood group))
- OSMR (oncostatin M receptor)
- TIMP1 (TIMP metallopeptidase inhibitor 1)
- RAI14 (retinoic acid induced 14)
- THSD4 (thrombospondin type 1 domain containing 4)
- SLC25A37 (solute carrier family 25 member 37)
- ANGPTL4 (angiopoietin like 4)
- COL5A1 (collagen type V alpha 1 chain)
- BTG1 (BTG anti-proliferation factor 1)
- EXT1 (exostosin glycosyltransferase 1)
- MAP4K4 (mitogen-activated protein kinase kinase kinase kinase 4)
- AKAP12 (A-kinase anchoring protein 12)
- SERPINE1 (serpin family E member 1)
- SLCO4A1 (solute carrier organic anion transporter family member 4A1)
- NPAS2 (neuronal PAS domain protein 2)
- HSP90B1 (heat shock protein 90 beta family member 1)
- PMEPA1 (prostate transmembrane protein, androgen induced 1)
- CALM1 (calmodulin 1)
- VCL (vinculin)
- SH3KBP1 (SH3 domain containing kinase binding protein 1)
- MAP1B (microtubule associated protein 1B)
- TIMP2 (TIMP metallopeptidase inhibitor 2)
- VIM (vimentin)
- TRIO (trio Rho guanine nucleotide exchange factor)
- PCED1B (PC-esterase domain containing 1B)
- DPYD (dihydropyrimidine dehydrogenase)
- PKM (pyruvate kinase M1/2)
- IL1RAP (interleukin 1 receptor accessory protein)
- DCBLD2 (discoidin, CUB and LCCL domain containing 2)
- CCDC91 (coiled-coil domain containing 91)
- TM4SF1 (transmembrane 4 L six family member 1)
- GBE1 (1,4-alpha-glucan branching enzyme 1)
- GNB1 (G protein subunit beta 1)
- SCAPER (S-phase cyclin A associated protein in the ER)
- FMN1 (formin 1)
- AEBP2 (AE binding protein 2)
- ABTB2 (ankyrin repeat and BTB domain containing 2)
- SYNJ2 (synaptojanin 2)
- BASP1 (brain abundant membrane attached signal protein 1)
- SPOCK1 (SPARC (osteonectin), cwcv and kazal like domains proteoglycan 1)
- LAMB1 (laminin subunit beta 1)
- POTEF (POTE ankyrin domain family member F)
- INTS6 (integrator complex subunit 6)
- ESYT2 (extended synaptotagmin 2)
- SVIL (supervillin)
- NAV3 (neuron navigator 3)
- NALCN (sodium leak channel, non-selective)
- SDCCAG8 (SHH signaling and ciliogenesis regulator SDCCAG8)
- PHLDB2 (pleckstrin homology like domain family B member 2)
- KIAA1671 (KIAA1671)
- MARCKS (myristoylated alanine rich protein kinase C substrate)
- PLEK2 (pleckstrin 2)
- CMIP (c-Maf inducing protein)
- ANO6 (anoctamin 6)
- LMO7 (LIM domain 7)
- ITPR1 (inositol 1,4,5-trisphosphate receptor type 1)
- SEMA3C (semaphorin 3C)
- SEMA3A (semaphorin 3A)
- BRIP1 (BRCA1 interacting DNA helicase 1)
- OASL (2'-5'-oligoadenylate synthetase like)
- DHX34 (DExH-box helicase 34)
- AK1 (adenylate kinase 1)
- ABR (ABR activator of RhoGEF and GTPase)
- ASAP1 (ArfGAP with SH3 domain, ankyrin repeat and PH domain 1)
- UTRN (utrophin)

Set: Benztropine (mesylate)_SW 1271
Benztropine (mesylate) perturbation in SW 1271 cell line (Tahoe Therapeutics)
